Organism: Homo sapiens
Source: DSigDB
Evidence: expression signature from Connectivity Map microarrays

Down in MCF7 cells (1):
APP

Up in MCF7 cells (2):
- PIP5K1A (phosphatidylinositol-4-phosphate 5-kinase type 1 alpha)
- PPP3R1 (protein phosphatase 3 regulatory subunit B, alpha)

Up in PC3 cells (17):
NCKAP1 RPL38 HSP90B1 RPL37A RPLP2 ENO1 RPAIN GRSF1 PRRC2C RPL14 VDAC3 EIF5B DHX29 NUCKS1 PGK1 EEF1D EEF1E1

Compound: levcycloserine
